CPC017 A375 6H-BRD-K23478508 (digoxin)-10.0
Homo sapiens, Enrichr library LINCS L1000 Chem Pert

Set type: genes differentially expressed after treatment with a drug or compound
Resource: https://clue.io/

Up-regulated or higher (94):
AASS, ABCD3, ACKR4, ADAMTS7, ADD3, AGXT, AK2, AMDHD2, AP2S1, ARHGAP33, ARHGAP35, ARIH1, ARRB2, ASAP2, ATP1A1, ATP8A1, AURKA, B9D2, BATF, BCLAF1, BLTP2, BMP8A, BZW1, C11orf71, CA14,
CACNG4, CACNG5, CAPN10, CARMIL1, CCDC22, CCDC59, CCNC, CD44, CD7, CDC14A, CEP72, CHD8, CHML, CNOT2, CNOT3, CTBS, CYP51A1, DBH, DDAH1, DNAJC9, DSG2, ECH1, ELAVL1, EN1, EP400,
ERBIN, FAM234B, FBXW10B, FRY, GPR137, GPR22, GTSE1, GZMA, H4C4, HEMK1, HNF4G, HNRNPA3, HOXA1, HSD17B11, IL22RA1, JUN, KCTD14, KIF5C, LAP3, LDAH, MATR3, MFNG, MPIG6B, MSX1, NABP1,
NARS1, NAXD, NOS2, NUSAP1, PGRMC1, PIN1P1, PRCP, PTPN22, RAD50, RBMS1, SPDL1, SRCAP, SSBP2, TMEM106C, UBE2C, UBE3C, UTP14A, XK, ZNF512B

Down-regulated or lower (82):
ABCB6, ABHD6, ADCY9, AGL, AIF1, ALDH9A1, ALDOA, AMACR, ANK1, ANKRD2, AOX1, ARF4, ASPN, ATF7IP, ATN1, B3GALT1, BHLHE40, BLOC1S1, BMP7, BNC2, CANT1, CD4, CD63, CD81, CDC45,
CENPC, CHD3, CLCA2, CLEC1B, CLPTM1, CRYGC, CYLD, CYP2E1, DCAF6, DCAF7, DKK3, DMAC2L, DUSP7, EGFR, EML3, EP300, EPS8L1, ERGIC3, ETF1, FAM53B, FAP, FGFR3, FOXG1, GNB1, GZMK,
HESX1, HFE, HLTF, HNRNPH2, HSPA13, HSPH1, HTR5A, IDH2, IFT122, IFT74, IGFALS, KCNK7, KDSR, KPNB1, KRT4, LYRM1, MELK, MOG, NPEPL1, P2RY13, PCM1, PLEKHH3, PRR5, SNHG20, STAT5B,
STK17A, TBC1D30, TBX10, VAMP1, VIPAS39, WWC2, YBX1
